# Ponatinib_LS 180

Organism: Homo sapiens
Source: Harmonizome dataset Tahoe Therapeutics Tahoe 100M Perturbation Atlas
Set type: drug perturbation
Association: gene-drug perturbation associations by differential expression of gene following drug perturbation
Measurement: gene expression by RNA-seq

Ponatinib perturbation in LS 180 cell line (Tahoe Therapeutics)

Increased expression (100):
NPSR1, SLC12A2, MUC6, FAT1, PABPC1, NALF1, SPTBN1, CEMIP, GPHN, PIGR, ATP1B1, ITGA6, AGAP1, GMDS, MYO1E, ALCAM, TRIM2, GRIN2B, FLNB, HSP90AB1, DSPP, ITPR2, MUC5AC, GREB1L, AHNAK,
PATJ, VCL, ANTXR2, CTBP2, FHIT, ROCK2, MYH9, PKP2, CADPS, RAD51B, PTPRK, BCAT1, ENO1, NFAT5, MLEC, EPHB2, PDLIM5, IMMP2L, ABHD2, SLCO1B3, LRBA, HNRNPU, NCOR1, LPP, MBNL1,
CCSER1, MECOM, CD55, NRXN3, ARHGAP32, RNF217, MAML3, ANKRD17, PDE4D, CUX1, GPA33, SPTAN1, TNS4, PARD3, ARHGAP26, EZR, APBB2, LGALS3, ACTN4, CALB1, AFF1, SAMD5, TBC1D5, P4HA1, GTF2IRD1,
ETV6, EXOC4, CACNB2, RHPN2, ARID1B, RAB10, HNRNPA2B1, ANK3, PARD3B, SNTB1, FOXP1, ITGB4, CDC42BPA, MGAT5, MAML2, SPON1, DLGAP1, SBF2, SYNE2, MUC5B, SH3D19, FTH1, EHBP1, PCBP2, CASK

Decreased expression (100):
GAPDH RPLP1 HSPA5 TMSB10 FTL EIF1 HSP90B1 TPT1 RPS19 MT2A PTMA RPL35A RPL12 RPL34 S100P RPS6 NDRG1 RPL36 RPS24 RPL19 RPL31 LOC112694756 RPL32 RPLP2 RPLP0
GPRC5A RPL37A RPL9 ISG15 RPS12 RPS8 GDF15 RPS20 RPL23 RPL30 AREG CALM1 RPS23 PKM RPL28 RPS13 MT1X RPL11 RPS16 PNRC1 EREG RPS11 RPL37 RPS29 KDM3A
UQCRB RPS4X VDAC1 PLAUR SLC25A5 MKNK2 RPS5 SELENOK RPL27A RPL26 SERPINB1 RPS27 RPL17-C18orf32 UBA52 MT1E IER3 RPL27 RPS17 RRBP1 S100A14 RPS21 ATF4 RPL38 KLF5 ACTG1
TAF1D RPL36AL RPL7A RPL35 AGR2 IRF2BP2 BTG1 RBM39 RPS15 GSTP1 CALM2 OGA TXNRD1 RPL14 S100A10 ERO1A B2M RPS14 ESYT2 ID1 CCNI RPS25 UQCRQ ONECUT3 PERP
